Gene set: Temuterkib_SW 1088
Species: Homo sapiens
Database: Harmonizome dataset Tahoe Therapeutics Tahoe 100M Perturbation Atlas
Description: Temuterkib perturbation in SW 1088 cell line (Tahoe Therapeutics)
Set type: drug perturbation
Association: gene-drug perturbation associations by differential expression of gene following drug perturbation
Measurement: gene expression by RNA-seq

Increased expression (100):
- HSP90B1 (heat shock protein 90 beta family member 1)
- B2M (beta-2-microglobulin)
- HSPA5 (heat shock protein family A (Hsp70) member 5)
- ZC3HAV1 (zinc finger CCCH-type containing, antiviral 1)
- MYH9 (myosin heavy chain 9)
- SDC4 (syndecan 4)
- SOD2 (superoxide dismutase 2)
- CANX (calnexin)
- VEGFA (vascular endothelial growth factor A)
- HNRNPC (heterogeneous nuclear ribonucleoprotein C)
- HNRNPA2B1 (heterogeneous nuclear ribonucleoprotein A2/B1)
- PLOD2 (procollagen-lysine,2-oxoglutarate 5-dioxygenase 2)
- AKAP9 (A-kinase anchoring protein 9)
- PPP1R15A (protein phosphatase 1 regulatory subunit 15A)
- ABL2 (ABL proto-oncogene 2, non-receptor tyrosine kinase)
- KYNU (kynureninase)
- FAM13A (family with sequence similarity 13 member A)
- PRELID2 (PRELI domain containing 2)
- GOLGB1 (golgin B1)
- CALM2 (calmodulin 2)
- EXT1 (exostosin glycosyltransferase 1)
- APLP2 (amyloid beta precursor like protein 2)
- ZSWIM6 (zinc finger SWIM-type containing 6)
- TNIP1 (TNFAIP3 interacting protein 1)
- HYOU1 (hypoxia up-regulated 1)
- PDLIM5 (PDZ and LIM domain 5)
- HSP90AB1 (heat shock protein 90 alpha family class B member 1)
- MBNL2 (muscleblind like splicing regulator 2)
- FNDC3A (fibronectin type III domain containing 3A)
- SPTBN1 (spectrin beta, non-erythrocytic 1)
- FNDC3B (fibronectin type III domain containing 3B)
- GFPT1 (glutamine--fructose-6-phosphate transaminase 1)
- PGM3 (phosphoglucomutase 3)
- MCL1 (MCL1 apoptosis regulator, BCL2 family member)
- PLEC (plectin)
- ANXA1 (annexin A1)
- YWHAG (tyrosine 3-monooxygenase/tryptophan 5-monooxygenase activation protein gamma)
- HOOK2 (hook microtubule tethering protein 2)
- EEF2 (eukaryotic translation elongation factor 2)
- RPL37A (ribosomal protein L37a)
- YEATS2 (YEATS domain containing 2)
- PDIA6 (protein disulfide isomerase family A member 6)
- KCNMA1 (potassium calcium-activated channel subfamily M alpha 1)
- SND1 (staphylococcal nuclease and tudor domain containing 1)
- MATR3 (matrin 3)
- HDAC9 (histone deacetylase 9)
- SHB (SH2 domain containing adaptor protein B)
- HNRNPU (heterogeneous nuclear ribonucleoprotein U)
- NR3C1 (nuclear receptor subfamily 3 group C member 1)
- INSIG2 (insulin induced gene 2)
- OGA (O-GlcNAcase)
- PDIA4 (protein disulfide isomerase family A member 4)
- CD55 (CD55 molecule (Cromer blood group))
- HNRNPH1 (heterogeneous nuclear ribonucleoprotein H1)
- HSPA9 (heat shock protein family A (Hsp70) member 9)
- SEL1L (SEL1L adaptor subunit of SYVN1 ubiquitin ligase)
- UBN2 (ubinuclein 2)
- TPM3 (tropomyosin 3)
- ANXA2 (annexin A2)
- FNIP1 (folliculin interacting protein 1)
- YWHAE (tyrosine 3-monooxygenase/tryptophan 5-monooxygenase activation protein epsilon)
- HUWE1 (HECT, UBA and WWE domain containing E3 ubiquitin protein ligase 1)
- HYCC1 (hyccin PI4KA lipid kinase complex subunit 1)
- ANKRD11 (ankyrin repeat domain 11)
- IGFBP6 (insulin like growth factor binding protein 6)
- SPDYA (speedy/RINGO cell cycle regulator family member A)
- FAM107B (family with sequence similarity 107 member B)
- YBX1 (Y-box binding protein 1)
- SEC24A (SEC24 homolog A, COPII component)
- ARB2A (ARB2 cotranscriptional regulator A)
- HSP90AA1 (heat shock protein 90 alpha family class A member 1)
- SUCO (SUN domain containing ossification factor)
- UBR5 (ubiquitin protein ligase E3 component n-recognin 5)
- AHR (aryl hydrocarbon receptor)
- TMED2 (transmembrane p24 trafficking protein 2)
- SERINC1 (serine incorporator 1)
- RND3 (Rho family GTPase 3)
- ABL1 (ABL proto-oncogene 1, non-receptor tyrosine kinase)
- UBE2H (ubiquitin conjugating enzyme E2 H)
- LRRFIP1 (LRR binding FLII interacting protein 1)
- SPAG9 (sperm associated antigen 9)
- B4GALT5 (beta-1,4-galactosyltransferase 5)
- CLINT1 (clathrin interactor 1)
- MYOF (myoferlin)
- ARRDC3 (arrestin domain containing 3)
- EXOC4 (exocyst complex component 4)
- BHLHE40 (basic helix-loop-helix family member e40)
- SDCBP (syndecan binding protein)
- SQSTM1 (sequestosome 1)
- HBP1 (HMG-box transcription factor 1)
- LGALS3 (galectin 3)
- USP53 (ubiquitin specific peptidase 53)
- GRB10 (growth factor receptor bound protein 10)
- RAB1A (RAB1A, member RAS oncogene family)
- ABTB2 (ankyrin repeat and BTB domain containing 2)
- FTH1 (ferritin heavy chain 1)
- ANLN (anillin, actin binding protein)
- CD47 (CD47 molecule)
- BRD2 (bromodomain containing 2)
- IQGAP1 (IQ motif containing GTPase activating protein 1)

Decreased expression (100):
- GAPDH (glyceraldehyde-3-phosphate dehydrogenase)
- TMSB10 (thymosin beta 10)
- FN1 (fibronectin 1)
- MT2A (metallothionein 2A)
- COL1A1 (collagen type I alpha 1 chain)
- SPARC (secreted protein acidic and cysteine rich)
- VIM (vimentin)
- TIMP3 (TIMP metallopeptidase inhibitor 3)
- COL1A2 (collagen type I alpha 2 chain)
- MT1X (metallothionein 1X)
- TMEM158 (transmembrane protein 158)
- PRSS23 (serine protease 23)
- TGFBI (transforming growth factor beta induced)
- F3 (coagulation factor III, tissue factor)
- CXCL8 (C-X-C motif chemokine ligand 8)
- HMGA2 (high mobility group AT-hook 2)
- MAP1B (microtubule associated protein 1B)
- SERPINE2 (serpin family E member 2)
- IGFBP3 (insulin like growth factor binding protein 3)
- TNS3 (tensin 3)
- LGALS1 (galectin 1)
- RRBP1 (ribosome binding protein 1)
- MARCKS (myristoylated alanine rich protein kinase C substrate)
- ELL2 (elongation factor for RNA polymerase II 2)
- ACTG1 (actin gamma 1)
- TRIO (trio Rho guanine nucleotide exchange factor)
- TENT5A (terminal nucleotidyltransferase 5A)
- NDRG1 (N-myc downstream regulated 1)
- PSD3 (pleckstrin and Sec7 domain containing 3)
- ITGA3 (integrin subunit alpha 3)
- CCNI (cyclin I)
- GLIS3 (GLIS family zinc finger 3)
- EGR1 (early growth response 1)
- TNNC1 (troponin C1, slow skeletal and cardiac type)
- PHLDA1 (pleckstrin homology like domain family A member 1)
- TPM1 (tropomyosin 1)
- RPL28 (ribosomal protein L28)
- COL5A2 (collagen type V alpha 2 chain)
- TFPI (tissue factor pathway inhibitor)
- S100A9 (S100 calcium binding protein A9)
- GNAS (GNAS complex locus)
- LOX (lysyl oxidase)
- RPS14 (ribosomal protein S14)
- RBMS1 (RNA binding motif single stranded interacting protein 1)
- TUBB (tubulin beta class I)
- COL5A1 (collagen type V alpha 1 chain)
- CAV1 (caveolin 1)
- PGK1 (phosphoglycerate kinase 1)
- TPM4 (tropomyosin 4)
- PTPN14 (protein tyrosine phosphatase non-receptor type 14)
- TAGLN2 (transgelin 2)
- RAI14 (retinoic acid induced 14)
- PRRC2C (proline rich coiled-coil 2C)
- RPL34 (ribosomal protein L34)
- PTMA (prothymosin alpha)
- ZBTB20 (zinc finger and BTB domain containing 20)
- CYP1B1 (cytochrome P450 family 1 subfamily B member 1)
- PKM (pyruvate kinase M1/2)
- MAML2 (mastermind like transcriptional coactivator 2)
- TPT1 (tumor protein, translationally-controlled 1)
- SLC8A1 (solute carrier family 8 member A1)
- VDAC1 (voltage dependent anion channel 1)
- ESYT2 (extended synaptotagmin 2)
- CST3 (cystatin C)
- TUBA1B (tubulin alpha 1b)
- TM4SF1 (transmembrane 4 L six family member 1)
- AKT3 (AKT serine/threonine kinase 3)
- AP3B1 (adaptor related protein complex 3 subunit beta 1)
- RUNX1 (RUNX family transcription factor 1)
- HMGB1 (high mobility group box 1)
- BSG (basigin (Ok blood group))
- SCD (stearoyl-CoA desaturase)
- PFN1 (profilin 1)
- IGFBP7 (insulin like growth factor binding protein 7)
- CBX3 (chromobox 3)
- ANKIB1 (ankyrin repeat and IBR domain containing 1)
- RBMS3 (RNA binding motif single stranded interacting protein 3)
- COL6A1 (collagen type VI alpha 1 chain)
- POTEF (POTE ankyrin domain family member F)
- RPL31 (ribosomal protein L31)
- BIRC6 (baculoviral IAP repeat containing 6)
- NAMPT (nicotinamide phosphoribosyltransferase)
- PIAS1 (protein inhibitor of activated STAT 1)
- DCBLD2 (discoidin, CUB and LCCL domain containing 2)
- AFF3 (ALF transcription elongation factor 3)
- P4HA1 (prolyl 4-hydroxylase subunit alpha 1)
- COXFA4 (cytochrome c oxidase associated subunit FA4)
- ARPC2 (actin related protein 2/3 complex subunit 2)
- PAFAH1B1 (platelet activating factor acetylhydrolase 1b regulatory subunit 1)
- SERF2 (small EDRK-rich factor 2)
- RPL32 (ribosomal protein L32)
- EFHD2 (EF-hand domain family member D2)
- FLOT1 (flotillin 1)
- MAP4 (microtubule associated protein 4)
- ADNP (activity dependent neuroprotector homeobox)
- ZFP36L1 (ZFP36 like 1 zinc finger CCCH-type)
- TNPO1 (transportin 1)
- COL6A2 (collagen type VI alpha 2 chain)
- SLC25A37 (solute carrier family 25 member 37)
- TMEM123 (transmembrane protein 123)
